# INCB-3284

Organism: Homo sapiens
Source: Enrichr library LINCS L1000 Chem Pert Consensus Sigs
Set type: genes differentially expressed after treatment with a drug or compound
Resource: https://maayanlab.cloud/sigcom-lincs/#/Download

Up-regulated or higher (245):
A2M, ACAT2, ADAT1, ADD3, ADK, AK4, ALCAM, ALDH1A3, AMD1, ANKMY2, ANXA2, AQP1, AQP3, AREG, ARMCX2, ARPC1B, ARPP19, ATP10D, ATP6V0B, BAX, BBOX1, BGN, BNC2, BNIP3, BPHL,
BTG3, BTK, CA2, CALHM2, CALML3, CAPG, CAPZA2, CASP7, CAST, CCL2, CCN2, CCNC, CD48, CD59, CD9, CDC20, CEACAM1, CEACAM5, CEMIP, CETN2, CGRRF1, CHI3L1, CHRDL1, CLCA4, CLDN8,
CLEC4A, CLIC3, CLIC4, CLIC5, CMC2, CMPK1, COCH, COL8A1, COMMD8, COPS4, CORO1C, CPVL, CRIP2, CRK, CRYL1, CTNND1, CTSS, CYP4A11, DBN1, DDX10, DERA, DOK5, DPYSL3, DSP, DUSP22,
DYNLT1, E2F2, EAPP, ECI2, EEF1A2, EGR3, ELF5, EPHX1, ERMAP, FABP4, FCER1A, FGFR3, FHL1, FOXG1, GABARAPL2, GATA2, GDF15, GEM, GMPR, GNG12, GRIA2, GRN, GSTM3, GSTO1, GUCY1A1,
HAT1, HEPH, HIGD1A, HMGCS2, HNMT, HSBP1, HSD17B6, IL1B, IL1R2, INHBA, IQGAP1, ISG20, ITGA6, JCAD, JCHAIN, JUND, JUP, KLF2, KLK10, KLK11, KLK5, KRAS, KRT15, KRT23, LAMP3,
LAMP5, LEPROT, LGALS1, LPL, LRRC42, LST1, LTBP1, LTF, LXN, LYPLA1, MAD2L1, MAL, MALL, MARCKSL1, MDFIC, MEIS2, MET, MTERF3, MX1, MXRA7, MYBL1, MYBPC1, MYH10, NAB1, NCKAP1,
NDN, NIPSNAP2, NPY1R, NRAS, NT5E, NUTF2, PCSK1N, PDCD10, PDE4B, PDLIM3, PDP1, PERP, PHKA1, PHLDA1, PKP1, PLA2G10, PLAT, POLB, PPP3R1, PRKD3, PROM1, RBM38, RBP1, RCAN1, RFNG,
RGS2, RGS4, RHCG, RHOC, RLF, RNF144A, RNF19B, RPL39L, RSAD2, RWDD2B, S100A10, S100A14, SCUBE2, SDC1, SEC61G, SFRP1, SFRP4, SGCB, SH3GLB1, SIX3, SKP1, SLC15A2, SLC25A14, SLC25A5, SMAGP,
SOCS2, SP3, SPINK5, SPRR3, STAP2, STEAP1, STK17A, STK38L, STXBP2, SULF1, SUMO3, TACC1, TACSTD2, TBXA2R, TFAP2C, TFF1, TGFB1, THBS1, THBS2, TLR1, TM4SF1, TMEM158, TMOD1, TNFAIP6, TNFRSF11B,
TNFSF10, TOR3A, TPBG, TPM4, TSPAN6, TSPYL5, TUBB2A, TWF1, TXNDC9, UGT2B28, UMOD, UROD, VCAM1, VEZF1, WDTC1, YWHAE, ZBTB18, ZFP36L2, ZNF14, ZNF586

Down-regulated or lower (245):
SLC7A1, VEGFA, CPD, SPAG7, TIMM13, PDE10A, ROBO1, KAZN, ALDH18A1, DNM1, PNISR, TNFAIP2, BTBD3, CAV1, FBN2, SCML1, TSEN2, SNCA, RBM6, IRS2, RPL10, DMXL2, SETD5, HLA-DQA1, PNN,
ENPEP, YBX3, DROSHA, SIX1, ELMO1, MID1, SLC2A5, ARID4B, PLXND1, TESC, MKNK1, LAMB1, CANT1, ITGAE, NOSIP, LPCAT1, ABCG1, PCSK6, CFD, SHC1, ATF4, RRP12, KDR, IGF1R, TMEM135,
GALNT2, MTRR, TBL1X, GNAS, VCP, CLEC2B, NRCAM, GNAI1, PTPRM, HOXC6, NOTCH1, UPF3A, RASSF4, PLXNB1, MTCL1, EIF2B5, COL5A2, TAF1D, CDK5RAP3, MECOM, GABRE, ST3GAL5, APMAP, NCKAP1L, LAIR1,
SRSF5, PAN2, TNS3, SLC39A6, MAF, ID2, GNA11, FGG, TTC17, SEMA3C, FASTKD5, ACADVL, GOLGA8H, HMG20B, ENTPD6, SRSF1, CYP4B1, PDCD6, DGKZ, SUGP2, ASS1, FGFR1, SIDT2, PRAME, DDB2,
TBC1D4, EPB41L3, SLC75A1, HSPB8, SOX11, ARGLU1, EGFL6, COL15A1, INSR, ANXA6, SYBU, GATM, ATP2A2, RBCK1, NPC1, SREBF1, RBM26, GADD45A, ALDH3A2, ZNF692, ADGRG2, CLASRP, ADGRA2, GGA1, PSMD3,
HGS, ESF1, RND3, PPA1, ITPR3, SPINT2, GBP2, MKNK2, CBX6, TMEM230, IKBKE, AP3D1, HSPA6, SUPT20H, CCNL2, ABL1, HNRNPA1, MXRA5, NR0B1, SLC1A3, NKTR, SLC2A6, LUC7L3, KBTBD11, SNRNP70,
IDH3B, TARBP1, EIF4G1, DENND2D, MSX1, EIF4A2, SERPINB2, DCLK1, CXCL13, UFM1, OSBPL1A, BAMBI, CKAP4, NOP56, SLC27A3, PTN, SNAI2, PEG10, RXRA, ADA, BMP2, ACKR3, SCGB1D2, TRIO, P4HTM,
GPER1, PGGHG, CCN1, SCPEP1, MTA1, CSAD, TMEM259, DUSP1, SMAD7, HOOK2, TRIB3, PCSK5, NLGN4X, CEBPD, NISCH, RCN1, GOLGA8A, CHKA, TMEM260, DEGS1, PHKA2, AKR1B10, RNASE3, SCNN1A, ID1,
NPIPA1, VPS16, CSNK1G2, CYB5A, MZF1, TGFA, ENGASE, TIA1, EXT1, ATP1A1, CXXC1, ABHD6, HOXA5, RAD9A, PIP, PVALB, CNTNAP2, PDLIM1, MYLIP, HMOX1, CITED2, SRSF6, LAMA5, FNDC3B, STAR,
RSRP1, SPINK1, TBX3, RETREG1, CCNL1, LGR5, SLPI, BAD, HYOU1, MME, HAL, COL1A2, LIPG, LIMCH1, NUPR1, LYST, GSDMB, CD163, DNAJC15, DACH1
